Set: ST8SIA4
Species: Homo sapiens
Database: Enrichr library LINCS L1000 CRISPR KO Consensus Sigs
Set type: genes differentially expressed after knockdown, knockout, mutation or overexpression of the named gene
Resource: https://maayanlab.cloud/sigcom-lincs/#/Download

Up-regulated or higher (245):
SLC2A10, POT1, DEPTOR, LYZ, S100A10, C3, TMEM231, SERPINA1, VAMP8, SORBS2, KRT7, CXCL5, GABRP, TMEM255A, FLT3, SP100, LTA4H, STAT4, KDM5D, TXNL4B, MAP3K7CL, CYP27A1, FMO5, SCGB1A1, WFDC2,
TGIF1, CXCL6, COX7A2L, CASP7, UGT2A3, CNOT8, CES1, DAXX, ADAT1, VLDLR, PLLP, SELL, CACNA1D, TF, FHIT, HBB, GABARAPL1, UGT2B28, GEMIN2, TPK1, SELENOW, NMI, FBXO11, MSLN, LIPT1,
PLAAT4, BCL2A1, MT1HL1, OPTN, ABLIM1, CD55, ODAM, IL32, ZDHHC6, TSPYL5, TAGLN2, MT1M, TM4SF4, CXCL13, MT1G, TSC22D1, PPP1R15A, FCN3, GCA, MT1E, MUC5B, LGALS3BP, MT2A, CCNG1, PDZK1,
LTF, CFI, TRIP6, MCL1, PEX12, FOSL2, TNNC1, KRT19, BAMBI, CSTA, NEBL, CRIPT, SLC1A1, PCSK1, GMPR2, ADPRM, FZD6, TNFRSF11B, ANXA1, TASP1, IER2, ANXA3, KLF2, DIO1, RBP4,
PLSCR1, GLOD4, IL33R, IL1RN, CCT4, RSL24D1, MAL, MT1X, ISG20, SMAGP, SERPINA3, MT1H, ALCAM, THYN1, CD200, MRPL15, DNAJB1, TNFAIP3, RPL36, SFTPA2, SLC4A4, RAB8B, CD69, TMEM242, DUSP11,
BTG2, IFT46, DUSP22, SINHCAF, RBM34, LCN2, FEZ1, SPRR3, ATF3, MMP7, ATG5, FGG, MYBPC1, GAPDH, TIMM22, SERPINB8, FLRT3, ATRAID, CTSC, PTHLH, DHRS2, IFI27, PRKCQ, SAT1, SGK1,
TM4SF1, VRK3, CAPG, TNFSF10, ABCB1, AKAP7, MT1F, DYNC2LI1, MUC5AC, GNAS, ALDH1A1, DHTKD1, DLK1, TSPAN1, CETN2, PDIA3, TMOD1, CYP3A5, DYRK4, TCIM, PHB2, LAMC2, LBH, SERPINB1, ASS1,
FHL1, EPCAM, FXYD3, NDFIP1, COX4I1, PFDN5, GREB1, ACAA1, CTSE, IKBKE, CCDC28A, KCNJ16, GYPC, EPN2, CCNB1IP1, PPP2R3C, ERGIC3, TMEM100, ADI1, ERP44, CCL20, TRIM22, CXCL8, EIF1AY, ELF5,
LY6H, EGR3, SORL1, ICAM2, PSMB8, RGS4, STAR, AGT, HAUS4, LMO2, SLPI, LAMP3, AOX1, CD3D, IFT52, CDH19, CCK, C7, PTX3, TEX10, CYP27B1, PENK, DIRAS3, CD59, TACSTD2,
HPD, XYLT1, SFTPD, TXNDC9, TREM1, CHGB, VWA5A, EIF3F, PEX11B, STIMATE, CORO1A, CRABP1, CHEK2, PLAC8, SMAD3, DAZAP2, ZBED8, CLDN10, IL1A, RBP1

Down-regulated or lower (246):
ABCA2, ABCG1, ACKR3, ACTN4, ADARB1, ADCY1, ADD1, ADGRF5, AEBP1, AGRN, AMOTL2, ANGPT2, ANGPTL2, ANGPTL4, APOD, APOLD1, ATP5ME, ATP7A, BASP1, BLNK, BRD2, BRD4, CALD1, CASP2, CAV1,
CBX1, CCL13, CCNG2, CCNL2, CD209, CD248, CD320, CD99, CDA, CDH11, CGA, CHN1, CHST2, CLEC2B, CLEC3B, CLU, COL16A1, COL18A1, COL1A2, COL3A1, COL4A2, COL4A5, COL5A1, COL5A2, COL6A1,
COL6A2, COL6A3, COLEC12, COMP, COXFA4L2, CP, CPE, CRABP2, CTSK, CXCL9, CYP26B1, DAAM2, DACH1, DCLK1, DEGS1, DGCR2, DHFR, DLG5, DMXL2, DOCK9, DUSP7, DYSF, EFNB2, EGLN3, EIF4G3,
ELN, ENOPH1, ENPP2, EPHB2, F13A1, FABP5, FADS2, FAF2, FAP, FASN, FBLN1, FBLN2, FBN2, FBXW12, FERMT2, FGFR3, FKBP9, FLNC, FLT1, FRZB, FST, GAS2L1, GAS6, GEM, GJA1,
GNA11, GOLGA8A, GOLIM4, HIC2, HILPDA, HK1, HLA-DQA1, HNRNPA3, HNRNPL, IGF2BP3, INHBB, IPO13, JAG1, JAG2, KANK2, KIAA0232, KIAA0930, KIF1B, KIF5B, KLHL21, KRT14, LAMA5, LAMB1, LIMCH1, LOX,
LOXL2, LPCAT1, MAEA, MAF, MAP7, MARCKS, MBP, MID1, MMP2, MPRIP, MRPS16, MXRA5, MXRA8, NAA15, NBPF10, NCKAP1, NCOR2, NDRG1, NDUFA6, NEFH, NETO2, NFKBIE, NID2, NOTCH2NLA, NOTCH3,
NSD2, NUTF2, NVL, OLFML2B, P4HA1, PAXIP1, PBX3, PCDH9, PCGF3, PCOLCE, PDGFRA, PDGFRB, PDPK1, PEG10, PFKFB3, PFKL, PGAM1, PGF, PLCB3, PLEC, PLEKHM1, PLS3, PLXDC1, PLXNA1, PLXNB2,
PLXNC1, PMP22, PNN, PRRC2A, PTK2, PTP4A3, RALGDS, RASGRP3, RB1, RCAN2, RHOBTB3, RNASE1, RNF4, RPS6KA5, RTN2, RXRA, SAR1A, SCRIB, SCUBE2, SDC3, SELENOP, SEMA3C, SEMA3F, SERINC5, SGMS1,
SLBP, SLC16A6, SLC20A1, SLC29A1, SLC38A1, SLC39A6, SLC6A8, SLC75A1, SLC7A5, SMC1A, SNAI2, SNX7, SON, SPARCL1, SPRY2, STAB1, STC1, SYNGR3, SYNJ2, TBC1D9, TBL1X, TCF4, TCFL5, TENM3, TENT4A,
TGFBI, THY1, TIMP3, TLN1, TMEM184B, TNK2, TPD52, TPSB2, TWIST1, TXLNA, UBA1, USP7, VCL, VEGFA, WSB1, ZEB1, ZKSCAN1, ZNF395, ZNF91, ZSWIM8, ZZEF1
